Gene list: K562 PELITINIB 1ΜM 24H
Species: Homo sapiens
Database: Enrichr library Sciplex Drug Perturbation Signatures 2025
Set type: genes differentially expressed after treatment with a drug or compound
Resource: https://jaspar.elixir.no/

Up-regulated or higher (498):
PARP4 NOL3 ZNF148 SOX6 NUCKS1 CSMD1 HMGN1 UBE4B SPIRE1 RPS21 SRRM1 ARHGEF2 PLEKHA5 TSC1 LMNB1 MBNL2 FOXP1 CA12 DSTYK PGK1 HPCAL1 ZCCHC7 GGNBP2 DNAJC1 POLR1D
GANAB CCDC88A ARAP3 NCOA6 UBQLN1 SMURF1 ITGA5 UTRN KLF3 RPL10A MPHOSPH9 SLC20A2 CNTNAP2 SLC25A36 CARS1 RAPGEF1 DRC8 DECR1 BTN3A3 SHTN1 FAAP20 TBCE FNIP2 PI4KA FAM168B
PPP1R15B ANKS1A MUSK EXOC6 TK1 ZNRF1 SLCO2B1 PHKB CHD9 PIK3CB ELP4 XKR3 GART PRC1 STK24 POMT2 TUBA1B MAP3K5 VSIG2 PTEN TRIM56 SEL1L SRBD1 KIAA0232 AGO2
IREB2 PTPN2 DPY19L3 P4HB SEC61A1 GAB2 TACC1 WARS1 GATAD2B EIF4G3 SECISBP2L UGGT2 EPS15 GATA2 BCAT1 RPS18 IPO9 NCAPG2 BICD1 SSR2 SLC7A1 UBN2 BCL11B FNDC3B MYH10
ACSL1 TPT1 RPL32 SLC38A2 DNM2 TMOD3 CHD1 UNC13D SCAF11 GABPB1 ANKRD27 DMD TALDO1 MRTFB UBE2N EXOSC10 PGP SEM1 TRIB3 RBMX RPS8 ANO10 LETMD1 GLS2 FRRS1
ARHGAP35 CLSTN1 CDH12 NF1 SUZ12 ENSA ZC3H3 KDM2A UBXN7 UEVLD LDLRAD3 AGFG1 ANAPC16 PSAT1 TXN2 WDR45 FTL ASH1L DMWD TRAPPC9 STAG2 RPS10 ACYP2 SEC62 PPM1E
CEP350 INTS4 AVL9 UPF2 MAPK8 SUPT5H SPTBN1 NUSAP1 FGGY UBC LARS1 C2CD5 UBE2D2 ANK3 RPS6 USP33 AHI1 AP1S2 TBL1X MSR1 CPEB1 SFTPA2 TEX10 ATG7 FKBP14
ESYT1 RPS16 CBFA2T2 HIP1 CTDSPL ARAP1 POTEF MELK KIAA0586 NCOR1 HERC2 PARD3B OGDH MARCHF7 YME1L1 TPM3 PHGDH KANSL1 MARK4 MMP12 PEX26 KMT2A DEK CYBA RAB10
XPO1 ZFR SNRK DDIT4 RPS11 SCAND3 ASPH AIG1 AAK1 AARS1 CMIP STK40 KAZN PLEC FAM193A RBBP6 CCDC12 IARS1 CFH CCNY MRPS27 RTN3 CCND3 USP22 PLCL1
COG5 MAP4 PPP4R3B DCAF7 MACF1 RPS2 MIDEAS KRT18 ARHGAP24 CALCOCO2 ST8SIA6 LRP10 SMYD3 HMGB1 TRA2A STXBP5 UHMK1 ARID2 ANTXR2 RFX3 CAPZB MGST3 ERBIN TMUB1 POGLUT3
TNRC6B AMFR KIF20B RPL11 PDPK1 PSME3IP1 XIAP SRPK2 EPRS1 NIBAN1 RPS6KB1 COLGALT2 ANGPT1 SLA2 ITM2B RPS6KA3 NFATC3 MAP1B LRCH3 RAB40C ATXN7L1 NAV1 TCAF1 ERC1 SLC35G2
MTPN ZNF500 ATP2A3 TNRC6C KAT6A SESN2 RBM6 BMPR1A FNBP4 GNPDA1 RPL13A KIF5B TNRC18 ZNF638 TLE5 ARHGAP15 H3-3B AHNAK RAB3GAP1 PHLPP1 RPLP2 SLC25A21 NCOA2 KIAA1958 HNRNPC
SHLD1 ANKRD11 HOMER2 MOSMO BBS4 SQSTM1 N4BP2L2 SCMH1 PRKD2 ENOSF1 COL26A1 TRPS1 CD55 ESYT2 ZC3HAV1 SSR1 MPDU1 GTF2H1 PLD3 LCP2 ZFP36L1 PDE7A MED15 TFDP2 PCMT1
MRPL13 PPP3CB EPS15L1 ADGRE2 LMBR1 HNRNPR DNAJC8 RANBP9 PTPN7 MYADM INTS7 TAF15 DCBLD2 LONP1 MARCHF3 PUM2 SOX5 TMEM260 MTHFR MPC2 ACBD3 SLC7A11 P2RX1 TFB2M GOSR1
ZNF100 DNM1 RPS5 XXYLT1 TBC1D5 FLNC NPHP4 SLC38A9 GOLGA4 ATP2B1 NR2C2 DAPK1 KAT2B MED23 USP8 ASAP1 HUWE1 DDOST DPH6 SGO2 ODR4 USP20 GP6 FBXL13 PPIB
TNFAIP8 FLNA SMARCC2 STRN SH3GL1 BPTF USP12 RICTOR CHD6 ZFAND3 YARS1 CLIC4 MTHFD1L ASCC1 SMIM44 UNC5B EIF4B PRP4K ST3GAL2 KLHL22 ADGRV1 ZKSCAN1 CMC4 VPS8 HLCS
R3HDM2 COA1 CAB39 TANC2 HIPK2 GRB10 RNF24 FKBP15 MYDGF VPS35L RNF13 GBE1 DYM BRIP1 HBE1 ACVR1 PCYOX1 ADAMTS6 SETD2 PDIA6 LNPK ASNS GFOD1 RRP36 GPC5
SIL1 DMGDH GFPT1 FAU STK38 DLG1 PCSK6 ARID1A NMNAT1 PRKAR2B TOP6BL TUBA1C WIPF2 MEF2C AHCYL2 NFE2L1 DNAJC9 MAP3K2 SLC7A5 LPGAT1 TULP4 PIGL ABHD3 NNT DARS2
BMPR2 PMEPA1 ITGB5 ZMIZ1 SEL1L3 ATF5 LDHD DNASE1 SPNS1 BAZ1B EYA3 NUCB2 CREB5 CREB3L2 EP400 THOC2 FTH1 SIPA1L3 VARS1 NKTR STAU2 FARS2 ST3GAL3 LTBP4 SAMD4B
GOLGB1 RPS6KC1 VCL CPPED1 TENT4A SPATS2 KTN1 USP34 UFL1 ATXN2L WDFY3 CENPT CNST ENO1 STAT5B ANAPC7 PKM SND1 TBK1 DDX56 CCDC6 SLC3A2 TUSC3

Down-regulated or lower (497):
ABCC5, ABCF2, ABL1, ABL2, ACACA, ACSL3, ACTN4, ADARB1, ADGRB3, AGAP6, AGPAT3, AHDC1, AK1, AKAP9, ALDH1A2, ANAPC5, ANK1, ANKRD17, ANKRD28, ANXA1, AOPEP, AP3D1, ARHGAP17, ARHGAP18, ARHGAP21,
ARHGAP6, ARID1B, ARIH1, ARL15, ASCC2, ASH2L, ASPM, ATAD2B, ATG5, ATP1A4, AZIN1, BACH2, BAIAP2L1, BBX, BCOR, BCR, BIN3, BIRC6, BLTP1, BMP2K, BNIP3L, BPNT2, BRAF, BUB1B, CALR,
CAND1, CARD11, CAVIN1, CBFA2T3, CBX3, CCAR1, CCDC91, CDC14A, CDC7, CDYL, CELF2, CEP152, CEP83, CERT1, CHCHD3, CHD4, CHML, CHST11, CISD1, CLASP2, CLINT1, CMPK1, CMSS1, CNKSR3, COMMD1,
CPEB4, CR1L, CRADD, CRBN, CSNK1A1, CTBP2, CTNNA1, CUL1, DARS1, DBN1, DCAF17, DCHS2, DDI2, DDX10, DDX39B, DDX46, DDX54, DEAF1, DENND4C, DHX9, DIP2B, DLGAP3, DMXL2, DNAJC11, DNAJC2,
DST, DYNC1H1, DYRK1A, E2F3, ECPAS, EEA1, EGLN3, EIF2B3, EIF3H, EIF3I, EIF4G1, EIF5AL1, ELOVL6, ELP3, ERP44, ESD, ESF1, ESRRB, ETFA, EVL, EXOC4, FAF1, FAM135A, FAM13A, FAM178B,
FAM222B, FANCA, FANCL, FDPS, FGF13, FHIT, FOXK1, FOXRED2, FTO, FUBP3, FXR1, GAB3, GAPDH, GDNF, GEMIN5, GGA2, GLUL, GLYAT, GMPR, GNAI3, GNAQ, GNB1, GOLGA2, GOLGA3, GSPT1,
GTF2IRD1, GULP1, H2AC6, H2BC8, HAT1, HBG1, HBG2, HECTD1, HELZ, HIC2, HIPK3, HMGA1, HMGCS1, HNRNPU, HOMER1, HS2ST1, HSDL2, HSF1, HSP90AA1, HSP90B1, HSPA4, HSPA5, HSPD1, IBTK, IGF2BP1,
IGF2R, ILF3, IMMP1L, IMMP2L, INPP4A, INSIG1, INTS6, INTS9, IPO11, IPO7, ITCH, ITFG1, ITFG2, JARID2, JMJD1C, JPT1, KCNMB3, KCTD20, KCTD3, KDM5B, KDM5C, KHDRBS1, KIF15, KIF16B, KIF2A,
KLHDC10, KMT2C, KMT2E, KMT5B, KNL1, KPNA3, KPNB1, KRIT1, KRT8, KYAT3, LDLR, LIMA1, LIMS1, LIN28B, LIN54, LRBA, LRPPRC, LRRFIP1, LTBP1, LUZP1, LYN, LYRM4, MACROD1, MAGT1, MAN1A1,
MAP2K1, MAP2K4, MAP3K14, MAPK1, MAPK6, MARK3, MAZ, MBD5, MBNL1, MBOAT7, MCM3, MCM9, MCU, MDM2, MDN1, MED12, MED13L, MESD, MFGE8, MFN2, MICAL3, MKI67, MKLN1, MOB3B, MORF4L2,
MRPL4, MRRF, MSH2, MSI2, MTR, MVD, MYL4, MYL6, MYLIP, MYO18A, MYO19, MYO3B, MYO6, NAP1L1, NAPG, NARS2, NCALD, NCAM2, NCBP1, NCOR2, NDC1, NDUFAF2, NEK1, NFIA, NFX1,
NIPA1, NLK, NLRP1, NMU, NOL11, NOL9, NOP58, NPM1, NR2F2, NR6A1, NRDC, NRIP1, NSD3, NSUN4, NUDC, NUFIP2, NUP107, NUP153, NUP205, NUP210, NUP214, OLA1, OSBPL8, OXCT1, OXSR1,
PARD3, PARG, PDCD6IP, PDE4DIP, PDE8A, PDS5B, PDSS1, PHF12, PHTF2, PIBF1, PICALM, PKIB, PNISR, POLA1, POLR1B, POU2F1, PPA1, PPARGC1B, PPP1R12A, PPP2R5E, PPP6C, PRDX5, PRKCA, PRKCB, PRPF38B,
PRPF40A, PSMD5, PTAR1, PTBP2, PTBP3, PTGES3, PTK2, PTPRA, PTRH2, PUS7, QRICH1, R3HDM1, RAB11FIP1, RABGAP1, RABGAP1L, RAD51B, RANGAP1, RAPGEF5, RARS2, RASA2, RB1CC1, RBM26, RBM28, RBPJ, RELN,
REV3L, RHAG, RHBDD2, RHOA, RIPK1, RNF216, RNGTT, RORA, RRP7A, RSF1, RTF1, SAFB, SASS6, SATB2, SCAF4, SCAI, SCFD2, SCLT1, SEC31A, SELENOF, SENP6, SEPTIN9, SETX, SF3A3, SFPQ,
SFT2D2, SGMS1, SIK3, SINHCAF, SIPA1L1, SKAP2, SLC16A1, SLC1A5, SLC25A37, SLC2A3, SLC6A6, SLC6A8, SMARCA4, SMC1A, SMC4, SMCHD1, SMG1, SNX1, SPRED1, SPRED2, SQLE, SREBF2, SRPK1, SSBP2, ST3GAL1,
ST6GAL1, STAU1, STIL, STIP1, STRN3, SUSD1, SYNCRIP, TAC4, TAF3, TAOK1, TASOR2, TBCA, TCERG1, TELO2, TENT2, TET1, TFR2, TGFBR3, THRAP3, THRB, TMEM131L, TMEM135, TMEM209, TMEM50A, TMEM50B,
TMEM87A, TNIK, TNPO2, TOR1AIP2, TP53BP1, TPR, TPST2, TRAK1, TRAPPC12, TRIM24, TRIM28, TSC22D2, TTC17, TTC27, TTC3, TTC7B, TTF2, TUBD1, TUT7, TXNL4A, UBAP2L, UBE2K, UBE2L3, UBE2Q2, UBE2Z,
UBE3A, UBR2, UBR3, UBR4, UBR5, UBXN4, UCHL5, UGCG, UPF3B, UQCRH, URB1, USP15, USP32, USP47, UTP20, VAPA, VCP, VEZT, VKORC1L1, VPS26A, VRK1, VTI1A, VWDE, WASF2, WDHD1,
WDR12, WDR59, WTAP, XPO4, XRCC2, XRCC5, YTHDF3, YWHAG, ZC3H15, ZC3H4, ZEB2, ZFC3H1, ZFYVE28, ZMYND8, ZNF215, ZNF398, ZNF586, ZNF609, ZNF721, ZNF804A, ZRANB2, ZYG11A
